Silenced gene: HES3
Species: Homo sapiens
Database: CM4AI KOLF21J CRISPRi Gene Perturbation Atlas, Harmonizome

Up-regulated genes (245):
LOXL4, SLC22A7, MPO, ADGRL2, CCNB1IP1, ALG14, NWD2, ADAM2, CCDC38, CLPS, MS4A7, DDTL, TMC2, SLC30A4, NUTM2B, PTH1R, TAT, RPEL1, WDR7, MNX1, CDRT15L2, DPYS, GMFG, FETUB, SPATA25,
ELAVL4, SOWAHB, CGB7, MECP2, DRD2, PWWP3A, PHOX2A, PTPN7, FMO3, SLC39A12, SHOX2, PRKAG3, SOAT2, G6PC1, CCNO, RGS4, LMOD2, TOPAZ1, EXOSC2, UCN, SEMA6A, ELAPOR2, KLHL35, GRN, RRAD,
ITIH2, SEMG1, TCF7L2, ADGRE3, MUC1, GJA1, GBP5, TMEM119, EIF3B, LCAT, LIPC, GJB6, TBC1D1, NUGGC, DIO1, CXCL16, OLIG2, ZC3H7B, CLCNKA, TTR, LRRC8A, C11orf91, LRRC56, MATCAP2, CARD9,
C19orf67, KPNA7, A1CF, CXCL13, SPINK14, SGPP2, SPATA31E1, MEIS1, SCPEP1, PTGER1, ITFG2, ARHGAP20, NR3C2, STARD6, AKR1B15, MYOZ2, CIBAR1, GJB5, VWC2L, LMNTD1, ITGB2, C1orf232, PRSS57, MAG, P2RY2,
MMD, ANKRD13C, SLC52A1, RAB40AL, AREL1, CPA3, GNLY, SPATA3, GRM6, MYO1G, SLC25A12, POU2AF1, MOV10L1, PROKR2, IQCE, HORMAD1, KIF1B, DSPP, NT5DC4, DAG1, CC2D2B, LATS2, AOC1, HTR3C, PALMD,
FOXP3, HMX1, WDR5, FER1L6, BPIFB1, ANGPTL5, MAP3K19, STK11, TRAPPC10, YWHAH, TMEM235, TMEM9, POLM, CLDN22, OR3A1, OR2T8, ANXA8, LRFN5, PLAAT2, WNT9A, SERTAD4, FATE1, SIGLEC15, LYG1, WFDC8,
HK3, CYP2D6, LRRN4CL, RGS11, RCL1, HNF1B, CLEC2B, NUTM2F, CLEC6A, PRDM12, RBP4, CCPG1, ATP8B2, CAPNS2, GUCA1C, HOXD3, DDX23, SGCA, ITGAM, B4GALNT2, OR4E2, PPP3CA, MRPS18B, ZIC4, TGM7,
WAC, KYAT1, ANKRD40CL, NAPEPLD, HLA-DRB5, TXNDC8, NEK4, GNG8, HTR4, OR14A16, NUDT18, ADHFE1, FREY1, POTEI, ADAM7, LMX1B, ADAM29, GSDMA, SPDYE11, PLEKHA4, HLA-DQA1, CPOX, MLC1, INSRR, CATIP,
DERA, ELAVL3, ACADL, TGM6, CHRNB3, HLA-DMB, PARD6G, MORC3, SBSN, TMCO2, UGT1A8, PPP1CA, BSX, LMBR1L, PCDHA2, CRHR2, CD28, AANAT, PHLDA2, APOBEC3H, NCMAP, RIMBP3C, DNAJC9, KCNS1, CAPN8,
GRAPL, TMOD3, SLC36A2, STEAP4, PTGS1, COLEC12, ST6GALNAC2, TTBK1, COX6A2, RIMBP2, FHL1, CCNA1, DDO, LHX5, KCNE4, PXT1, CEACAM20, POTEA, MMP12, CA3
